Organism: Homo sapiens
Source: CM4AI KOLF21J CRISPRi Gene Perturbation Atlas, Harmonizome

Up-regulated genes (249):
RARS2, IFIT1B, TNC, OR6B1, ABRA, GK3, ZNF324B, ANKRD65, GTF2H2C, MISP3, RNF112, ADAM12, SMIM1, F2, PDCD7, FAM110D, PI16, LMAN2L, PCDHGA2, KLK2, COL19A1, EIF4A2, ASCL2, ERN2, RSPH10B,
BRICD5, OXCT2, ZNF319, ZNF675, TBX10, GJC2, TADA1, MEI1, CHRM5, PRSS22, TMEM81, CYB5R1, UNC93A, DACT3, NMB, SELL, KDM7A, ADAM21, PROKR1, NMT1, VEGFD, ALDH1L1, BGN, TEX13C, HEPHL1,
UFSP1, C1orf162, BBS10, CREB3L3, SCUBE2, CHMP3, GALNT9, ASB9, SCN2A, TBX1, CD80, CDH10, C19orf84, AP3M1, P2RY8, C11orf42, KLHL35, ATP10B, TLE6, TAPBPL, PARD6B, VWC2L, DNAH10, ADAM18, PCDHA5,
EXOSC8, CCDC177, WFDC10A, KY, RMDN1, EVPL, PCDHA8, PNPLA4, MT1M, STAB1, CTDSP1, IER5L, H4C12, POFUT2, CNBD2, OGDHL, HIC1, RGPD5, ZNF774, JUP, SFTA2, KCNK10, YIPF7, TIE1, IGFL4,
SLC22A14, RPP30, SPRR2A, TMEM263, PHLPP2, NUTM2G, PPP1R8, CD53, C5orf46, OR51T1, TMOD1, KCNIP3, CSTL1, SPATA31G1, TMED6, CHD5, AANAT, MIGA1, PLEKHG5, CHST13, RAPGEFL1, NPIPA7, ATP13A4, TOR4A, TRHR,
THOC1, CCDC13, SPDYE12, H3-7, LAPTM4B, SPAM1, PDILT, RHEX, RSPO1, GIMAP4, OSBP2, PSMB3, SLITRK3, ID3, SDSL, KLHDC3, PTGDS, RAG1, CCT8, NUTM2D, LECT2, NMBR, BHLHA15, ERICH3, CA5A,
DRD4, RASGRP3, PIM1, CYTIP, OR1L8, SMIM45, YTHDC2, GJA9, ADGRD1, EEF1G, HPX, GBX1, H3-5, ZDHHC22, UCP3, BCL10, VWF, PKP1, ZNF707, TLR6, SCN3A, SPDYE6, GNG5B, TM4SF20, CYP4F12,
GRAP2, CSTA, P2RX7, KIF19, HGD, OLIG1, MESP1, ACP7, SDR42E2, VEZT, WFDC5, RHOXF2, GPS2, AQP7, FABP12, HES4, GPHRA, IL1RAP, ZNHIT1, COL20A1, CLNK, PARP9, GATA4, AOAH, PCDHGA11,
PSD4, TMC4, SLC38A2, IL17D, FLRT3, FNDC3B, HAL, TMEM150B, WIF1, TAL2, SPATA45, PCDHGB2, KNG1, TTC36, TCAP, CD59, FNBP4, ACTL7A, TICAM1, IL33, PDLIM4, PLBD1, DYNLT5, ADGRG7, SMIM17,
ZNF695, NPBWR1, MAK16, CD300A, FN3K, ZNF784, RHOB, PCDHGA12, NHLH1, LRRC63, LCN15, HES7, TMEM234, ZC3H11C, HCLS1, CARNS1, FBXO47, CPHXL2, PLA2G4E, ZNF668, TMEM45B, IKBKG, CDH5, GEMIN4

Silenced gene: C9orf78
